SLC39A8
Homo sapiens, CM4AI KOLF21J CRISPRi Gene Perturbation Atlas, Harmonizome

Up-regulated genes (263):
SDC1, TRIM59, PKP1, C3orf70, ARSI, OTX1, CCDC81, EFCAB10, PRTN3, GFRA3, DAB2, BLNK, HSPB2, TRPV3, ASB10, CFP, MYOT, SLC23A3, SLC7A5, MCCD1, SMPD3, NEK4, PRSS38, RTP1, C11orf96,
FDXACB1, OR52N2, TMEM255A, SH3PXD2A, IDUA, EPN3, ASIC4, LRRTM2, MMP11, NKX6-2, CHRFAM7A, SLC26A1, NIM1K, FCN1, LCN10, DSC1, LINC02798, RORC, MEI1, CIITA, SPDYE6, NFIC, DOK3, OLFML1, ST6GALNAC1,
HJV, PARP15, ABCG5, SLC1A7, KDSR, HTRA4, CPXM2, NUP188, PTP4A2, DUSP10, GNB1L, H2AX, GPR84, UNC45B, ATP10B, IL32, C1QTNF3, TTC16, ITGA10, MUC6, ADAMTSL2, BPIFC, ZNF579, GRB14, TACR2,
PSD4, TVP23A, CCDC13, DNAI1, MORC1, JSRP1, TP53INP2, RGS11, TMEM248, SVBP, ELAVL4, ZIC2, PHC3, ZACN, STXBP5, CRYGA, NXPE1, ADAP1, RBM44, SPAG8, ADAM11, SLC37A2, ALDH8A1, CX3CL1, SCAI,
ITIH4, EN1, ACKR5, DHX57, C1QL3, C1orf105, SLC28A1, LIMS3, TMEM236, URB2, SLC17A7, CP, CHRDL2, METTL18, MED23, CCN5, DAO, SNX27, ARHGAP36, ZNF71, RSPH9, RLIG1, ZNF618, DNAJC13, IZUMO4,
MADD, C3orf80, CATSPER1, FBXO32, HORMAD2, PCDH19, CDC25C, TEX12, NR5A1, ATOH1, CSNK2A3, CCNP, CLEC18C, GABRR1, BTN1A1, ADGRE3, MYT1, IRGM, RASL11A, GATA3, TNFRSF17, SLA2, RSAD2, BBS5, MUC13,
MYO6, CLDN1, SIPA1L1, DENND11, CHST11, PRRT4, LOC124902694, PFN4, IQUB, CAPS, TERT, OR2AG2, JADE1, EMILIN2, BDP1, ANKRD36, ZSWIM4, ZCCHC18, PPP1R16B, CFHR3, SACK1D, SIAH3, NPFFR2, SLC38A8, EOMES,
ZC3H11C, GNG8, COL15A1, LDB3, KASH5, FGF7, TMPRSS3, NPIPA8, PAG1, LOC124903233, SPATA45, SCARA5, IQCM, CYP2C8, WASF2, PIK3R6, RHOJ, NWD1, SLC38A3, CRPPA, NKPD1, ZNF843, ALS2CL, RBM24, EBLN1,
LY6G6D, MINDY4B, VCX, SLX1A, IFT172, LGALS2, ASB9, MITF, SCHIP1, TMEM212, CD8B2, PITX1, TSPAN8, DNHD1, AOC3, VEGFD, PLEKHB1, CD177, PATE4, HEPACAM, SPATA3, RGPD4, CUL4B, CA1, CHSY3,
ADRA1B, CACNG3, CELF6, NLRP10, MXRA5, VWDE, AMDHD1, CAND1, LCN15, TLX3, TRAF3IP3, ZNF543, SVOP, SMCO3, NPM2, FEZ1, TRIM50, TSNAXIP1, MINAR1, ITGAM, CHRNG, RWDD2A, IL22RA1, MEOX1, SLC66A2,
SLC5A7, C18orf63, HELZ, CNR2, RAD51AP2, TMEM132B, LVRN, GPR135, ZNF652, RIMKLB, MYH7, MAML1, NEIL1
